Rufloxacin
Homo sapiens, Enrichr library LINCS L1000 Chem Pert Consensus Sigs

Set type: genes differentially expressed after treatment with a drug or compound
Resource: https://maayanlab.cloud/sigcom-lincs/#/Download

Up-regulated or higher (244):
A2M, AAMDC, ABCA5, ABCB1, ABHD6, ABITRAM, ACAA2, ACADM, ACSL1, ACSM3, ADAM28, ADD1, ADGRF5, ADGRG6, ADGRL3, AGR2, AGT, AGTPBP1, AHNAK, AKAP9, ANKRD49, ANXA1, AP2B1, APOH, AQP3,
ARHGDIB, ARID1A, ATAD2, ATP8A1, BCLAF1, CASP7, CD69, CD74, CDC45, CENPU, CEP57, CFI, CGA, CHEK1, CHL1, CLCA1, CLEC2B, COL18A1, CPB1, CPT1A, CTNNA2, CTSO, CTSZ, CXCL14, CXCL8,
CYBA, CYP3A4, DAZAP1, DDX60, DEPTOR, DGCR8, DNAJC16, DPP4, DPP8, DYNC1LI2, DYNLT3, ECE1, EIF5B, ELOVL2, ERMP1, ESRP2, F12, F2RL1, F3, F5, FAM120A, FAM86B1, FGFR3, FKBP10, GALNT6,
GAS2, GATAD2A, GBP2, GOLGA8A, GOLGA8H, GPATCH2, GPR37, GRSF1, GRWD1, GTF2H4, GUCY1A1, GUCY1B1, GUF1, HAUS6, HDAC9, HLA-DRB1, HMGN3, HOXD1, HSPG2, IDH2, IFI44, IFIH1, IFIT1, IFITM1, IFITM3,
IFRD2, IL1RAP, IMPA2, INTS13, ISG15, JAK1, JOSD1, KCNJ16, KLHDC2, KLHL2, KLK6, KRAS, KRT16, LACTB2, LCN2, LEPROT, LMAN1, LRIF1, MAP3K5, MAP7, MAZ, MB, MCOLN1, MCTP1, MERTK,
METTL18, MGLL, MLLT3, MRE11, MRPL12, MRPS30, MXRA5, MYO6, NAA35, NBPF10, NCKAP1L, NDUFA5, NEK3, NKX2-2, NMI, NOL3, NOX4, NPM3, OXR1, OXTR, PAAF1, PAK1, PARP12, PARP8, PBX3,
PCK1, PCSK1, PDGFD, PDZK1, PEX11A, PIKFYVE, PKP4, PLK2, PLS1, PLS3, PMPCA, POLI, POSTN, PPARGC1A, PRKDC, PRPF4, PRR7, PSIP1, PTPN7, PTPRA, PTTG1IP, PUS7, RAD23B, RANBP2, RARA,
RASGRP1, RBP1, RCAN2, RHOB, RHOBTB3, RSF1, S100A10, SATB2, SCEL, SCG2, SDHAF3, SENP6, SERPINB2, SERPINE2, SHTN1, SIRT3, SLC25A15, SLC2A4RG, SLC38A1, SLC39A8, SLC6A1, SLC75A1, SLC7A11, SLC7A5, SNAP25,
SPATS2L, SPEN, SPON1, SPRR1B, SPRR2B, SREK1, STEAP1, STK38L, STRN4, STX6, SUB1, SUCLA2, SUN1, TAF15, TBC1D31, TBC1D9, TCFL5, TCIM, TCTA, TDO2, TFPI2, TGFA, TGFB1, THBS1, TLN1,
TNC, TNFRSF11B, TRPS1, TVP23B, TXNDC9, TYROBP, UBE3B, UCHL5, UCP2, UGT2B17, UPF2, VLDLR, VSNL1, VWF, YES1, ZBED4, ZIC1, ZMYM2, ZNF22

Down-regulated or lower (243):
SVEP1, CEACAM1, AOC3, ECM2, ARL6IP1, LGALS3, BAD, GSTP1, NEBL, L1CAM, BCAP31, MID1, ZNF91, TXNIP, TLR4, PPA1, SGCB, HSPA8, FSD1, ADH1B, ADAMTS5, OLFM4, CLU, UTP14A, PIN4,
CRTAC1, CD1C, LTB, COXFA4L2, NDN, APOL1, SCPEP1, LIF, GFPT2, CNN3, POLR2J2, CLEC4A, GABRP, PLEKHM1, DPT, PMP22, CHRDL1, CTTN, OLFML1, PLPP3, FKBP1B, QKI, ERP29, TGM2, PGAM1,
RAB1A, MMP7, MIA, TRAF3IP2, MAGEA6, SOBP, SPR, STIP1, RAP2A, GRN, SORBS1, BICC1, HSPB8, CCNB1, COL14A1, CCR2, HNRNPF, GPR18, SOD2, EGFL6, SLC7A7, CYBB, LOX, TBX3, PSMD9,
RBM34, SOX9, IL6, TGFBR3, C7, TIAM1, SPTBN1, LMO4, LTBP4, CRK, SAP30, MAGEA3, ZNF652, PRELP, LITAF, FBLN1, SLC16A1, SH3YL1, CADM1, OGN, LHFPL2, ASCL1, EIF5A, FBN1, PID1,
KCNN4, EEF1D, TSPAN8, GREB1, HMOX1, OAT, EBP, PAPSS1, FBXO21, LOXL2, LRRC37A3, G3BP1, RNF187, REL, DPYSL2, SLC6A8, TRIM38, DNAJA3, MAF, RPS6KA5, NFASC, FABP6, FOXO1, CYP4B1, MPO,
ANO1, FBLN5, SFRP1, CNDP2, SLC25A5, PPOX, TCF7, NPDC1, PPP1R3C, RARRES1, ADD3, ATP6V0E2, ALOX5, ANXA3, BACE2, MDH1, MNDA, IL7R, TMT1A, DCN, NPIPB3, CUTA, HSPA1A, MAB21L2, FGL2,
GM2A, TNFAIP2, AMOTL2, AVPI1, SERPINB9, NOSIP, NCK1, ISLR, CSTA, TCF7L2, CARHSP1, MYLIP, SRSF5, SNAI2, COL4A6, SERPINB5, ANK2, CD52, RBBP4, CFD, TP53I3, IRS2, MCAM, MT1X, TMPRSS2,
FOLR1, ZNF423, PDE10A, MT1F, SGCE, BIRC3, CEACAM7, CSNK1A1, CEACAM5, IGF1, CTSS, GAS1, MPHOSPH8, FAM13B, ADIRF, DYRK3, PLEKHS1, SLC2A1, RAB11FIP1, RPS26, SEMA6A, NUPR1, CARMIL1, HPGD, EDNRA,
HAPLN1, CXCL13, ELF1, FXYD6, SFRP4, SPINK1, RAMP1, RUBCNL, GTF2H3, FADS3, TNFSF10, PTTG1, TLE4, GPX1, CLEC10A, CYB5A, EIF2S3, SLC39A14, NDUFS7, RAB29, RIPK4, PNMA8A, ENPP2, PUF60, HACD2,
IL33, TGFBR2, BTG1, PSAP, KLF5, MT1G, FCN3, HNRNPL, SEPHS1, KRT19, TNFAIP8, ACOT7, PSMC3, KRT7, MMP12, FABP4, GAS6, PLBD1
